Gene set: heroin 5462328 mouse GSE30305 sample 2617
Species: Mus musculus
Database: Enrichr library Drug Perturbations from GEO
Study: GSE30305
Set type: genes differentially expressed after treatment with a drug or compound
Resource: http://www.ncbi.nlm.nih.gov/geo/

Up-regulated or higher (256):
Krt12, A730063M14Rik, Slc17a7, Stk32c, Pcdhb16, Hrh3, Neurod2, Ttr, Spink8, Dbp, Sprn, Amn, Pdcl3, Rasl11b, Dema1, Cartpt, Arrdc4, Chmp4b, Sult1a1, Ltf, Zfp91, Slc8a2, Gatad2b, Dhcr7, Prl,
Xrra1, S100a8, Slc31a1, Arg2, Ccl21a, Depp1, Ranbp17, Sat2, Grik5, Slc2a1, Ccno, Gm9996, Mlh1, Fam246a, Nptx1, Tprn, Gpr83, Dkkl1, Plcxd1, Fbp2, BC048546, Pgam2, Rab34, Kcnip3, Gpr21,
Ppcs, Mettl23, Dmrtc1a, Lct, Wfs1, Slc16a8, Ecrg4, Sgk1, Mrgprh, Spty2d1, Insl6, Gp5, Per1, BC051142, Ly6c1, Tmem198b, Dbpht2, Chga, Crhbp, Gata2, Fam24a, C030006K11Rik, Slc25a47, Pkd2l1, Rnf115,
Slamf9, Tmem40, Nos1ap, 2900017F05Rik, Itpk1, Nanos2, Yipf5, Eif2s3y, 3300002A11Rik, Ociad2, Aqp12, Atf7ip, Adss1, Prrt4, Abt1, Bmyc, 6430571L13Rik, Ch25h, Drd4, Higd1b, Arrdc2, Ccl17, Cldn2, 0610040B10Rik, Nfkbia,
Lyrm9, Plekhf1, Pcsk9, Wfdc2, Top2b, Fam117a, Hba-a1, Cstad, Bhlhe40, Pecr, Crybg2, Avpi1, Lcn2, Tbc1d21, Erdr1x, Clic6, LOC100041504, Slc4a1, Pcna, Alas2, Aldh3b2, Strip2, 0610009L18Rik, Acer2, Ttc9b,
Mhrt, Serpina3n, Aloxe3, Pip5kl1, Klhl40, Tpbg, Hbb-bt, Ankrd2, Cpne5, Col8a1, Mfsd2a, Cdkl4, Slc6a3, Hif3a, Cdkn1a, Fezf2, Lce3a, Ltc4s, Spata24, Cirbp, Prkcd, Pnmt, Vapb, Nt5e, Prss12,
Mgp, Gm16491, Slc6a7, Slc29a4, Aqp1, Pglyrp1, Mas1, Lrrtm1, Cyp24a1, Camp, Hbb-bs, Plin4, Cox8b, Cldn1, Prr7, Sostdc1, Smpdl3b, Tppp3, Atrip, Nrarp, Slc18a3, Cfap47, Steap1, Nr1d1, Acaa1b,
Fam107a, Pik3ip1, Folr1, Kl, Msx1, Llgl2, Doc2a, C230037E05RIK, Gm9978, Hapln4, Dlk1, Rpl22l1, Fan1, Oip5os1, Fig4, Camk1g, Rgs16, Ddit4, Wdr54, Agr2, Csrnp1, Arhgef39, C030014I23Rik, Hebp1, Ccsap,
Asic4, Il11, Lbp, Ahsp, Rian, Pdyn, Mrtfa, Akr1b7, Prkab1, Plekhd1, Pcolce2, Fkbp5, Tfrc, Thra, Kif22, Slc2a6, Calml4, Th, CCL21C, Ano2, Ccdc88c, Snorc, Inmt, Stac2, Cort,
Rhou, Rasal1, Pkp2, Rab26, Mt2, Irak3, Il22ra1, Krt73, Olah, Camkk1, Kcne2, Id2, Mxd3, Nr1d2, Nxf3, Gh, Rem2, Fpr2, Asz1, Micu3, Lrg1, Xdh, Slc25a22, Dclk1, Xrcc3,
Rrp8, S100a9, Gm9895, Lamb3, Ciart, Ywhae

Down-regulated or lower (344):
4933411G06Rik, Ccdc6, Meis2, Abhd17c, mt-Nd4l, Hspe1, Sh3rf2, Bgn, Dusp11, Pls3, Slc20a1, Dleu2, C1ql2, Pcdh20, Ftl1, Arhgef26, Ccng2, Hprt1, Lhfpl5, Myl4, Cfp, Or5h25, Kcnj2, Lhfpl2, Nap1l5,
Lpar1, Leap2, Ndufaf5, Gpr88, Sparcl1, Ryr1, Otof, Tpt1, Ca4, Neto2, Ube2j1, Zfp36l1, Tsr3, Igsf1, S100b, H2-Eb1, Bmal1, Gm14270, Cacng3, Ngef, mt-Nd6, Rps12-ps24, Alcam, Rpl18a, Phox2a,
Nr4a2, Atp5f1a, Rbm14, Fh1, Dio2, Syndig1l, Serpinb6b, Sipa1l3, Ndufb9, Idh3a, Lrrtm3, Ndufa5, Psmd14, Hspb1, Ido1, Cacng4, Pltp, Ist1, St13, Rpe65, Aebp1, Cldn5, Omd, Sphk1, Zc3h15,
Nkx2-1, Pin4, Ffar3, Nefm, Rras2, Me1, Picalm, Vapa, Prpsap2, Fgfbp1, Dusp18, Egr1, Ndufaf2, Ncbp2, Dnd1, Cryab, Slc13a4, Ptprv, Rgs9, C330006P03Rik, Pramel4, Gjb1, Hnrnpm, Gjb2, Rassf8,
Tmem178, Itih2, Sfr1, Cd74, Gadd45a, Nrp1, Gm4832, Erbin, Acadsb, Spast, Fam193b, Cckbr, Acin1, Arl4d, Tuba1a, Slc6a13, Cd93, Sdhd, Ntn5, Tnfrsf25, Mro, Ptpn1, Id4, Adam9, Emp1,
R3hdm2, Rgs10, Igfbp2, Gpm6a, Tjp1, Pf4, Emp2, Ak4, Caprin1, Prelp, Slc23a2, Igf2, Osbpl8, Htr1d, A130001G05Rik, Slirp, Glul, Mmp23, Zxda, Snapc1, Gdi2, Parp8, Clspn, Adora2a, Hspa8,
Kctd12, Crybg3, Fam177a, Etv5, Agpat3, Ric8b, Stmn1, Rgma, Rer1, Dcn, Pdcd5, Tmem64, H2bc21, Ctsk, Trim37, Omp, Vat1l, Ranbp3l, Cyfip2, Pcp4, Arpc2, Pde10a, Rasgef1a, Chmp5, Serping1,
AW551984, D930007N19Rik, Ptpra, Kpnb1, S100a5, Bms1, Pcmtd2, Isl1, Pdp1, Pam16, Opn1mw, Pla2g7, Vps26b, Mtcl3, Ddit4l, Jcad, Egr2, Fxyd5, Xlr4a, Pgrmc1, Slain1, Faap100, Dok3, Gm9960, Krt14,
Ago4, 4732423E21Rik, Txndc12, Bdp1, Zfp607a, Fam216b, Zbed4, Slc22a6, Efnb2, Tomm70a, Tppp, Cfdp1, Cdk2ap2, mt-Co2, Pmpcb, Chordc1, Mxi1, Slc6a12, A330102I10Rik, Lin7c, Drd2, Pmch, Ogn, St8sia2, Trrap,
Txnrd1, Fmod, Htt, S100a10, Trim59, Bcas2, Insc, Eno1b, Arc, Otud6b, Tmed10-ps, Egr4, Dcpp1, Serpinh1, Olfm3, Gm9912, Oxt, Ednrb, Arhgap33, Ptges3, Sp140l2, Gm5069, Ca13, H2-Ab1, Fam180a,
Fam171a1, Huwe1, Tra2a, Slc47a1, Nap1l3, Thbd, H1f0, Nsun7, P4ha1, Slc39a10, Fyco1, Sugct, Map1lc3b, Calm2, Pramel39-ps, Gclc, Itga10, Or1n2, Btbd3, mt-Atp6, Hsp90aa1, Gramd4, Kifbp, 9330159N05Rik, Nupr1,
Ythdf3, Ifi27l2a, Fos, Cx3cl1, 2300009A05Rik, Arhgef19, Evl, Map2k1, Fkbp2, Vit, Prickle1, Apc2, Calb2, Cyp2c23, Gng11, Gpr17, Gkn3, Ptgds, Foxc1, Sptssa, H2-Aa, Dusp1, Hsp90b1, Foxg1, Gbx2,
Trhr, 9130024F11Rik, Coch, Gpr6, Dzank1, Eci2, Neu2, Cct5, Pcolce, Selenok, Rps3a1, Irx6, Tek, Slc52a3, Fosb, Cryzl1, St8sia3, Igfbp5, Vhl, Gm14325, Pdlim7, Stx1a, Pdia4, Snx3, Ablim2,
Phex, Ccar1, Ndrg4, Rarb, Usp28, Bhlhe22, Hcrt, Wnt2, Plekha3, Npas4, Slc35d3, Paip2, Tbc1d19, Vxn, Neat1, Irgm2, Ddt, Pom121, Rxrg
